# GSE150669 2 V 1 ROXADUSTAT MOUSE

Organism: Mus musculus
Source: Enrichr library RummaGEO DrugPerturbations 2025
Set type: genes differentially expressed after treatment with a drug or compound
Resource: https://rummageo.com/

Up-regulated or higher (1745):
Epcam, Cacna1g, Akr7a5, Lad1, Mpped2, Bloc1s5, Tmem231, Mllt3, Nkx2-3, Scx, Lif, Cnot7, Lrp2, Wdr19, Bmp4, Scel, Nes, Npl, Ctxnd1, Zfp775, Abhd6, Tamm41, Wdr12, Emc6, Sgcd,
Acss3, Pkp4, Lama3, Ptbp1, Aldh1l2, Exoc6, Hyal2, Inhba, Mmp9, Pdik1l, Wwc1, Rfk, Traf4, Slc35g1, Seh1l, Gnb5, Vav3, Ivl, Lpin2, Tchh, Sel1l3, Wipi2, Chic1, Csnk1e, Nr1h4,
Ndfip2, Eaf1, Tsc22d1, Pcsk9, Dpp6, Chdh, Gnb1l, Hr, Agpat3, Scyl2, Mettl26, Ndufv3, Bpnt1, Samd9l, Rgs11, Dbndd1, Apeh, Pcbd1, Cbr1, Prkca, Pierce1, Dkk3, Acaa2, Nsun2, Map3k5,
Aif1l, Epha7, St6gal1, Barx2, Rcc2, Polr3h, Mapk13, Jpt1, Tafa2, Zmym2, Tigar, Oxsr1, Tmem102, Plcxd3, Kcnj16, Sowahb, Smarcad1, Lyrm9, Dusp5, Ubxn10, Mtmr10, Itpripl1, Mboat2, Stxbp6, Dclk3,
Ifngr1, Shroom4, Ice1, Tuba1c, ZNF7, Rasgrf2, Kcnh8, P4ha1, Syt17, Ttc12, Ralgps1, Mt3, Adm2, Ric8a, Cfap298, Klhdc8a, Tmem62, Crem, Hkdc1, Has2, Marcksl1, Susd1, Folr1, Ifitm10, Pcgf6,
Klhl1, Prkcz, Nedd4l, Ppm1d, Kcnk12, Pfkl, Misp, Msi2, Bcl10, Thnsl1, Wfdc8, Bche, Arhgef16, Slc17a3, Ndufaf1, Noct, Prmt5, Rab3ip, Heatr1, Klrg2, Slc14a1, Oxr1, Cdk18, Aplp1, Plekhb2,
Gpalpp1, Tfrc, Hdgf, Elf3, Itgb4, Epb41l5, Kif3c, Kbtbd4, Frem2, Gas2, Pnpo, Apbb1, Ccn2, Tec, Eefsec, Megf6, Suclg1, Phf6, Kdm4b, Fam162a, Pth1r, Ndc1, Hunk, Zc3hc1, Drc2,
Pus7, Hsp90aa1, Ttc3, Stard5, Elmod1, Atp1a1, Edem2, Map9, Pde12, Llgl1, Shq1, Fam149b, Bcl7a, Eif4ebp1, Fnbp1l, Chchd6, Wnt5a, Slco3a1, Galnt11, Prkg2, Ddx52, Dnajc15, Sbsn, Igsf5, Cav2,
Cth, Ube2g1, Akap9, Spata7, Rabggta, P2ry1, Ist1, Cfap69, Tnfsf9, Gmds, Ift22, Gys1, Crlf3, Pard6b, Snap47, Cnksr2, Chrdl1, Cdk17, Ormdl1, Edil3, Pafah1b3, Vtcn1, Tbc1d19, Casp6, Tspan8,
Cyp24a1, Lmln, ZNF184, Txnrd3, Pkig, Tes, Odaph, Usp53, Steap1, Vps36, Prkx, Bsdc1, Zbtb8b, Fads3, Kyat1, Atp13a2, Chd7, Gtf2e1, Wars1, Gjb5, Pik3cb, Tjp2, Wdpcp, Gnai1, Syne2,
Ube2e3, Ttll12, Zwint, Slc2a1, Lsg1, Tmed4, Rras2, Mix23, Slc25a21, Rlig1, Polr3b, Ccar2, Pop1, Rnf208, Pdzk1ip1, Lhfpl2, Terf2, Pxn, Myh7b, Terf2ip, Ddo, Retreg1, Chd1, Kansl1l, Reep1,
Lmnb2, Rab20, Scin, Map3k9, Ppp2r5b, Tmem100, Zbtb18, Bcl2l1, Vps53, Picalm, Coa6, Lmo1, Prpf31, Dtna, Itgb6, Lrrc75b, Cfap97, Nrcam, Lsr, Stc1, Itm2a, Dph2, Mrpl34, Il13ra1, Zfp239,
Tmem51, Arl4c, Amt, Acp6, Odc1, Cdh4, Ybey, Dyrk3, Oplah, Cds1, KIAA1614, Jund, Ccdc181, Ttc5, Naa40, Rif1, Zkscan5, Ric3, Atg9b, Ift54, Ppm1b, Ehd4, Cryz, Epb41, Cisd1,
Sox11, Skil, Atl2, YAE1, Parp1, Gna13, Coq2, Pacc1, Vdac1, Prelid2, RABL2B, Adgrf1, Khdrbs3, Fam184a, Mfsd6, Ankrd45, Timmdc1, ADH1C, Chmp4c, Bnip3, Cdcp1, Btc, Tmem35a, Trib3, Zfp629,
Ubqln1, Gnl2, Miga1, Plekhf2, Wdr4, Col4a4, Ptk2, Tbl2, Trabd2b, Cmtr2, Ints4, Nudt5, Unc119b, Lamb3, Stx6, Pkp3, Nras, Cnnm4, Prxl2a, Diablo, Hprt1, Pfas, Klc2, H1f1, Nf2,
Syt14, Mrpl38, Nrep, Pgcka1, Septin4, Casp2, Tmod3, Vamp8, Clmn, Entrep2, Snrnp40, Thtpa, Hoxb13, Clcn5, Tgfbrap1, Dspp, Myo18a, Pitx2, Mpp2, Amotl2, Flt4, Serp2, Tmem135, Lsm14b, L3mbtl3,
Tprn, Anln, Lias, Pla2g7, Wdr3, Imp4, Akr1b1, Spidr, Rnf180, Itpk1, Cfap410, Mtr, Myo5c, Trpv4, Mif, Dnal4, Tspan6, Rnf126, Errfi1, Kbtbd11, Ugdh, Plcb4, Nadk2, Ptpn2, Chst13,
Patj, B4galnt2, Ppp4r3a, Lpin3, Creld1, Maea, Col4a6, Hoxb3, Kctd12, Ippk, Suco, Cep57, Zc3h15, Ctnnal1, Slc46a1, Klhdc7a, Siah2, Thoc3, Aldoa, Ldhb, Tpi1, Cdh16, Krt20, Shc3, Ptpn4,
Lmbr1l, Ndrg1, Nol9, Ssh3, Nt5c3, Snip1, Slc12a7, Tiparp, Mgarp, Klhl14, Hspbp1, Cd34, Osbpl3, Mgmt, Acaa1a, Itga2, Nipsnap2, Dusp9, Copg2, Pdk3, Ubl3, Rsbn1, Ppat, Adgra1, Map7,
Sh3tc2, Lyplal1, Med21, Akap12, Ajuba, Sox6, Alkbh5, Cstf2, Sall1, Arhgdig, Vasn, Ifnar1, Fbxw9, Tdrd9, Golt1a, Vgf, Strada, Tnfrsf21, Map3k21, Adm, Trim27, Plppr3, Gucd1, Mmp15, Nipal3,
Pold3, Ccdc137, Grb7, Gtpbp8, Pfdn6, Hyou1, Trank1, Aldh9a1, Vma22, Mcat, Upf3b, Serpine2, Gxylt2, Thumpd3, Enkd1, Proc, Spint1, Gldc, Trpm6, Gsr, Ankzf1, Ptcd2, Zpld1, Gc, Hoga1,
Dzip3, Pex26, Stard10, Morn4, Malrd1, Khnyn, Mid1ip1, Serpina7, Ipo8, Vegfa, Dleu7, Hdac6, Ibtk, Dennd11, Fbf1, Tent4b, Gprasp1, Sft2d2, Phgdh, Gmpr, Gpaa1, Pkp2, Eps8l2, Mllt11, Msra,
Aftph, As3mt, Pfkfb3, Map2k1, Rrp9, Cd82, Trappc4, Cdkl3, Aco1, Gclc, Mgat4a, Xtbd1, Kcnk1, Erbb3, Sh3tc1, Plekha6, Wnt9a, Galnt7, Cox4i2, Txnrd1, Scly, Bmp6, Map3k1, Cxxc5, Map2k6,
Suz12, Tspan33, Lrrc8b, Syngr1, Hagh, Gramd4, Prepl, Ap2b1, Ipo11, Repin1, Dalrd3, Gpx3, Tnfrsf12a, Irx5, Fbxl5, Cystm1, Atp7b, Faah, Tut1, Pnpla6, Kctd1, Pigq, Agrn, 4833439L19Rik, Myc,
Tmem176a, Khdc4, Maco1, Tnfaip3, Cables1, Insig2, Dhx30, Zbtb10, Mtfr1, Sema7a, Nif3l1, Psme3, Bdkrb2, Gjb3, Plcd4, Pcgf3, Rorc, Frmd6, Xrcc4, Atg14, Lgr4, Zbtb26, Nifk, Taf6, Usp30,
Flywch1, Cfi, Dhx57, Cda, Arhgap22, Narf, Robo2, Hddc2, Sh3bp2, Sms, Upp1, Fgd3, Pkp1, Cd24a, Dus4l, Rasl12, Odf2l, Sike1, Hoxb8, Ppp1r3b, Dvl1, Snx16, Shroom3, D5Ertd579e, Abcd3,
Qars1, Fga, Skap1, Fhod3, Metap1, Fmr1nb, Src, Syt13, Lrba, Dll4, Mfap3l, Bcat1, Rora, Acsl4, Clcf1, Rbm20, Nop56, Neurl4, Cdh13, Slc22a23, Cpt2, Rhbdl2, Ptgr1, Jag1, Rab11fip5,
Cytip, Setdb1, Clu, Itih1, Zfp182, Kif9, Psd3, Pithd1, Sinhcaf, Pctp, Ppcs, Dusp22, Rnf135, Supt7l, Ano1, Hdac3, Ctbp2, Adss2, Sema3f, Wdr72, Cpox, Hpse, Zdhhc16, Spsb4, KIAA1755,
Abcc2, Pitpnc1, Nmrk1, Inka2, Slc25a45, Rbak, Zpr1, Perp, Itga6, Avl9, Klhl12, Llgl2, Zdhhc13, Cfap36, Asns, Ebna1bp2, Il17rc, Hax1, Coro1c, Erlin2, Ccdc148, Zfp422, Atp6v0e2, ZNF444, Itpr1,
Ears2, Casp8, Immt, Pgf, Rtkn, Srpk1, Bst1, Dcbld1, Akr1e1, Adamts1, Il17rb, Suv39h1, Prkab1, Slc16a13, Adgrg1, Ptprk, Prom1, Pdgfc, Fzr1, Sp8, Cnn1, Ehf, Arl6, Acly, Tmem42,
Agap1, Frmd4b, Zfand1, Myo6, Parp2, Hycc1, Nup88, Prkci, Ca5b, Irx3, Brca1, Slc34a2, Rhob, Ccdc88c, Ccdc191, Veph1, Rnmt, Rims2, Ptcd3, Mapkapk3, Usp11, Pfkp, Steap2, Prdx1, Slc16a1,
Spag5, Nprl2, Arap2, Slc40a1, Atp1b1, Tmem254, Hoxb7, Ubash3b, Ints13, Opa1, Ciart, Enc1, Ush1c, Zfand6, Ubxn2b, Il7, Mboat1, Rragb, Mycbpap, Tnc, Il11, Cep89, ZNF3, Mpzl3, Oma1,
Casp3, Slc16a10, Zbed4, Gcnt1, Hibadh, Hycc2, Wdr90, Tmem176b, Jmjd6, Atxn7l2, Cnn3, Mex3a, Trabd, Slc12a2, Sf3a3, Igsf11, Cpne8, Arl13b, Sh3yl1, Ntm, Plk2, Plscr2, Dpp3, Rnf217, Tshz1,
ZNF646, Tshz2, Lrrn1, Cstf1, Pa2g4, Tmem63b, Esco1, Cpm, Cftr, Pak4, Gapdh, Lhx9, Mrpl14, Il1rl1, Mtarc2, Zc4h2, Prkaa2, Afap1l2, Tnfsf15, Glis3, Grsf1, Pola1, Hsph1, Hilpda, Lrrc41,
Ca12, Me2, Las1l, Eif6, Cfap20dc, Macroh2a1, Wapl, Kdm6a, Grhpr, Chchd4, Riok2, Tapt1, Dsc2, Sec23b, Blmh, Ruvbl2, P4ha2, Cfap184, Rbbp4, Pklr, Lamb1, Ppp4r4, Snrnp200, Aqp1, Hnf4a,
Ankrd1, Adamtsl3, Usp3, Atp9a, Bop1, Clstn2, Saal1, Cdk2ap2, Dusp6, Ankrd10, Fgf1, Nob1, Klf11, Slc30a9, Hk1, Ahr, Alg9, Ubox5, Fzd3, Kif16b, Zfp553, Sort1, Adamts16, Trim16, Fzd6,
Hmga1, Rassf6, Ccdc178, Rfxap, Tfec, Polr3g, Sap30, Psmf1, Card10, Fam107b, Matcap2, Rai2, Adgrg2, Lpar6, Spata13, Ppip5k2, Myo5b, Mex3b, Camk2n1, Hnrnpa1, Tnfrsf9, Cadps2, Btg1, Gcnt2, Ripk4,
Tgif1, Rap1gap2, Pak1ip1, Actl6a, Dtnb, Ezh1, Pgbd1, Fem1b, Nubpl, Cpd, Dennd3, 2510039O18Rik, Angptl4, Itga3, Ube2ql1, Cldn4, Tbc1d9, Ppp1r9a, Tfcp2l1, Rps6ka6, Trim7, Scrn2, Hspa2, Bsg, Smad2,
Cp, Ampd3, Pgpep1, Pgp, Usp6nl, Slc25a13, Zfp664, Nfx1, Fam174b, Gpr35, Entr1, Phyhipl, Ktn1, Orc5, Fam133b, Arhgef5, Ss18l1, Etfdh, Aldh1a3, Capn5, Asb5, Chordc1, Spata24, Asrgl1, Ccng2, Thop1,
Cldn1, Ptger4, Zcchc12, Oxtr, Igsf9, Stk4, AU040320, Tom1l1, Usp22, Nrp1, Wdr73, Spry1, Tmem74b, Tagln2, Pdlim7, Tfpt, Nufip1, Abcc3, Bbx, Gstk1, Scg5, Sfxn1, Tmpo, Cep85, Bhlhe40,
Khsrp, Nceh1, Dync1li1, Mars1, Serpine1, Me1, Ankrd37, Arel1, Slc16a3, Kcnc2, Ttll7, Lamc2, Oga, Lmf1, Abcc4, Rragd, Hsdl2, Macir, Klhdc10, Ugcg, Zfp185, Xpc, Sbk1, Ccp110, Ankrd13c,
Patz1, Ptprj, Pals1, Nampt, Ly6e, Spire2, Enpep, Iftap, Mkrn1, Ddx19b, Antxr2, Enpp4, Stxbp2, Wnt2, Hacd3, Herc3, Erbb4, Pcsk5, Cish, Krt18, Podxl, Sestd1, Mthfd1l, Vars2, Epha2,
Srxn1, Pea15a, Cep97, Ndufs4, L1cam, Eif5a, Ccnt1, Zfp608, Psmd5, Marchf9, Mrpl21, Sult4a1, Arl15, Psme4, Edn1, Tbc1d4, Ptchd1, Rmnd5b, Pop4, Ywhah, Nectin3, Ralgapa2, Ptpn12, Thyn1, Gck,
Dusp4, Higd1a, Fam135a, Itgb8, Morn2, Stau2, Cdc42se2, Csmd1, Erc2, Plekha7, Tead2, Ca2, Rbbp8, Bpgm, Tubg1, Pgam1, Kbtbd8, Arhgap26, Zbtb38, Fermt1, F2rl1, Ezr, Litaf, Slc39a6, Daam1,
Tkt, Dpy30, N4bp3, Ripk2, Golm1, Hmox1, Rpgrip1l, Dab1, Tubb4a, Ciapin1, Scg2, Ankrd33b, Efna1, Npnt, Serinc2, Rnd1, Ddah1, Egln1, Smtnl2, Kdm5a, Pcyt1b, Krt8, Xpnpep1, Dnajc22, Stk36,
Usp10, Dapk1, Acads, Ica1, Vldlr, Pwp2, Ppp1r26, Pgs1, Kif21a, Tfdp2, ZNF23, Sytl2, Epn3, Pts, H1f4, Hk2, Gper1, Ppp2cb, Fbxl14, Ncald, Cfap54, Unc13b, Sec14l2, Mims1, Pim3,
Srpx2, Rdh11, Zbtb43, Ypel2, Dixdc1, Galk1, Eif2ak3, Cntf, LOC728743, Ppme1, Sf3b3, Ubqln4, Zfp62, Shtn1, Trim28, Rcor2, Cyp4b1, Ift56, Nt5m, Cd1d1, Msln, Gpt2, Dnaaf5, C2cd4a, Il33,
Togaram1, Lratd2, Shroom2, Epm2a, Sox8, Tpk1, Rab6b, Id2, Ikzf2, Pierce2, Ranbp6, Lrrfip2, Bend7, Nqo1, Pgm1, Dusp8, Ppa1, Pitpnm3, Hes6, Bbs9, Taf1d, Ggt1, Aldh4a1, ZNF213, Cldn2,
Mindy4, Fbxo38, Ift74, Plch1, Ipmk, Tmem252, Slc35f2, Cpn1, Hoxa10, Cib2, Apcdd1, Tardbp, Usp33, Armh4, Fsaf1, Trappc6a, Armc10, Pde7a, Spint2, Trp53i11, Cbs, Atp11a, Dcp2, Parp16, Adipor2,
Ints11, Pm20d1, Spns3, Uchl1, Nudt12, Phf10, Smchd1, Hsp90ab1, Fcf1, Zkscan1, Map3k15, Ints10, Snx18, Afdn, Smim3, Homez, Slc4a11, Rbm38, Nit1, Klhl2, Phldb2, Dusp14, Lrrc8e, Sh3bgrl2, Rbm47,
Prodh, Cnot11, Dcaf11, Glul, Ybx1, Adgrg6, Gss, Areg, Dpcd, Cd14, Map3k4, Pgk1, Krt17, Piga, Nrg1, Abcb7, Ugt8a, Slc6a19, Nup210, Cxadr, Ift38, Fam98a, Slc13a5, Etv4, Coxfa4l2,
Tmub1, Basp1, Rnf145, Clrn3, Gbe1, Zscan18, Lama1, Hspb1, Adck1, Nmnat3, Tmem209, Slc7a3, Farsa, Gtf3c6, Smad3, Wrnip1, Usp20, Tshr, Ghrl, Ak4, Slc16a12, Mtap, Bag2, Hook1, Uhrf1,
Ier5, Lactb, Kirrel3, Cd2ap, Zfp512, Gipc1, Myof, Wfdc2, Lancl2, Ptpn3, Mxi1, Plekhh1, Arhgef3, Crabp2, Mrs2, Abcc1, Sox4, Mief1, Syt12, Ripor2, Ppl, Pum3, Nsmce3, Ahcyl2, Cnot10,
Plxnb1, Lrrc8d, Capn10, Ptpn13, Slc6a18, Slc16a11, Cep95, Rb1, Nol8, Trim37, Foxj1, Zswim5, Pamr1, Elfn1, Plin2, Fut9, Mrpl19, Nadsyn1, Golm2, Tinag, Spns2, Tmbim4, Xrcc5, Rap1gap, Wnt11,
Slc20a1, Aldoc, Elovl7, Sypl2, Homer1, Sgms2, Slc25a34, Sigirr, Dcps, Chac1, Msh6, Dhx32, Pax8, Klhl25, Rest, Itgb3, Map3k11, Rasa2, Agpat5, G3bp2, Ddit4, Mapk4, Dhx16, Net1, Fst,
Hbegf, Galnt3, Kmt5a, Fbxo44, Bnip3l, Egln3, Drc10, Gramd1c, Dact2, Uxs1, Ddit4l, Mme, Lrp11, Pak3, RNF113A, Bbs2, Mia2, Asl, Gprc5c, Gart, Kif12, Plaur, Aagab, Pus10, Hoxb9,
Prob1, Lonrf3, Nphp1, Pdk1, Enah, Evpl, Cldn3, Dcdc2a, Msh3, Als2cl, Prorp, Mip, Ube3d, Nabp1, Med19, Pde5a, Stmn1, Dmxl2, Stk16, Uchl3, Zswim4, Serpina10, Col18a1, Myef2, Tuft1,
Sap30bp, Adra1d, Naa35, Proser2, Gjb4, Dhfr, Strip1, Adgra3, Vps72, Pkhd1, Col4a3, Nipsnap1, Dipk1a, Slc6a6, Cadm1, Mbp, Dync2i2, Drg2, Polr1b, Slc22a4, Dus1l, Tacstd2, G6pdx, Katnal2, B9d1,
Rassf7, Mipol1, Sema4f, Rdh10, Ldha, Sephs2, Hip1r, Ntn4, Gpr137b, Prrg4, Ntn1, Gprc5a, Sgms1, Agl, Zkscan7, Sun1, Acadl, Dusp10, Smox, Kank3, Sccpdh, Fars2, Kctd3, Mtmr11, Cdh6,
Cttnbp2nl, Stk38l, Ccdc50, Fndc4, Fkbp4, Nek4, Slc25a30, Gdf15, Ino80e, Grwd1, Bcar1, Kdm3a, Taf1b, Hsd17b2, Paqr5, Lrp8, Alas1, Lcn2, Spp1, Ino80b, Bbs1, Shpk, Ywhaz, Dglucy, Ruvbl1,
Sack1g, Bend5, Slco5a1, Bicc1, Eva1a, Clcn3, Vipas39, Ift57, Slc51b, Maff, Cdh2, Sdc4, Pdgfb, Hoxb2, Bin1, Naa25, Svop, Bspry, Tti1, Pkm, Tob1, Cyfip2, Zfp697, Spice1, Mdk,
Gnpnat1, Pdk4, Tmem171, Sytl4, Il34, Rnf183, Spaca7, Gdnf, Bphl, Arhgef28, Rbm10, Rpap3, Exosc9, Il18, Cyld, Pla1a, Tars3, Pou3f3, Saxo6, Dnajc2, Atr, Mdm2, Mtf2, Ndrg2, Tdp2,
Cav1, Slc16a2, Lin7c, Ppt2, Clybl, Nwd2, Slc2a3, Svip, Taf13, Ell2, Ift122, Ero1a, Uhmk1, Crybg1, Slc25a25, Sdccag8, Pdxp, Plekha1, Stmn2, Pdgfd, Krt19, Lonp1, Ier3, Acer3, Slc7a11,
Gatm, Gclm, Polr2c, Mcm7, Akap1, Cd55, Trp53bp1, Rbm34, Aggf1, Map3k7cl, Prpf4b, Fam120b, Nfkb1, Irf8, Sh3d19, Ptchd4, Kctd11, Chrnb1, Tpd52, Cfap96, Ptbp3, Fam199x, Osgepl1, Pmaip1, Stradb,
Aldh1a2, Rab17, Aldh18a1, Arvcf, Kcnk5, Cmas, Slc37a4, Gopc, Nt5e, Wsb1, Itih3, Prdm4, Dync2li1, Sltm, Cotl1, Wnt7b, Gnaz, Hmgcll1, Cldn12, Gstcd, Knop1, H3c13, Nuak2, Rars2, Ptrh2,
Zfp786, Sema4a, Tlcd3a, Ormdl2, Anxa3, Timcc, Acsbg1, Rhobtb1, Klc3, KIAA1217, Lepr, Pick1, Brix1, Slc25a19, Slc7a7, Sema3c, Irx2, Camk2b, Esd, Tcf20, Carhsp1, Lrrc1, Hspa4l, Ccdc134, Saxo2,
Gpr50, Acad11, Zbtb14, Irf6, Ets2, Celsr1, Pyroxd1, Alad, Rhot2, Ints12, Ivns1abp, Wnk3, Cldn6, Moxd1, Masp1, Hey1, Pxdc1, Ly75, Cdc42bpg, Ift80, Rida, Arhgef4, Acox1, Eya2, Utp4,
Dhx40, Sdad1, Rtl6, Otud4, Msh2, Csrnp2, Zscan21, Crb3, Adamts9, Naa80, Polb, Amot, Ston2, Nherf1, Alpl, Arrdc4, Mtcl3, Krt7, Ethe1, Ythdf3, Pygl, Il17rd, Pgap6, Ikbkg, ZNF397,
Fam185a, Shb, Atg4d, Axin2, ZNF292, Prr15, Dlec1, Hoxb6, Stc2, Pgd, Ubald2, Trpc1, Tafa5, Ank3, Pdlim4, Tbl1xr1, Ccdc85a, H13, Tnks2, Ogfod2, Tarbp1, Echdc3, Panx1, Acp3, Samd10,
Uap1, Ankrd50, Oscp1, Kcnab2, Srd5a1, Cars1, Sacs, Rnf19a, Slc25a36, Pnrc1, Ca9, Trps1, Nr3c2, Taldo1, Strbp, Slc38a3, Plat, Hmgb3, Smpdl3b

Down-regulated or lower (1243):
Clmp, Fads6, Slc1a5, Mrpl48, Arhgap31, Dab2, Cald1, Ehbp1, Ass1, Il11ra1, Pkd1, Dsel, Slc9a9, Adamts7, Plbd2, Cx3cl1, Piezo2, Grb10, Usp18, Heg1, Runx1t1, Ddr2, Rab43, Rasa3, Lpl,
Cpeb1, Obsl1, Map1a, Myl9, Sp100, Ankrd44, Inhbb, Stat3, Myh10, Mark1, Pofut2, Prkab2, Pde7b, Gpr153, Heph, Gria3, Pitrm1, Sc5d, Efemp1, Myh11, Sned1, Hvcn1, Olfm1, Svil, Stat2,
Gata6, Tbxa2r, Ednra, Pnldc1, Gas7, Hs1bp3, Gas1, Thbs1, Cert1, Rerg, Adamts15, Gsto1, Fam180a, Atp8b1, Hs2st1, Npr3, Cxcl12, Map6, Rab3il1, B3gnt9, Zfpm2, Cd93, Naga, Gyg1, Mxra7,
Dpysl3, Rhoj, Rassf8, Trpc4ap, Shank3, Lifr, Col3a1, Fkbp1a, Mcu, Vegfd, Susd6, Pld1, Lclat1, Magi2, Gjc2, Adgrf5, Spta1, Lbp, Hipk3, Pde3a, Dpt, Vav1, Ccdc102a, Ifih1, Col5a1,
Braf, Rab29, Hspb7, Cilp, Hoxc6, Col24a1, Tnfrsf1b, Agtr2, Ctdsp1, Lgals3bp, Arfgap3, Hp, Trem2, Tent2, Boc, Fndc3b, Ehd2, Kirrel1, Stard9, Vgll3, Tmem196, Asap3, Ttc17, Inpp5a, Gga2,
Jam2, Hoxc8, Csf1r, Marco, Scara3, Igf1, Selenon, Slc30a7, Glt8d2, Plpp1, Taok3, Mlana, Bmpr1b, Nbeal1, Sh3bp5, Irf7, Eya4, Pde8b, Fnbp1, Fstl1, Adgra2, Dnajc13, Fzd4, Adam12, Large1,
Gnas, Fam171b, Plxdc2, Man1a, Heatr5a, Nsg1, Dmd, Tcf7l2, Tgfbr3, Thbs3, Layn, Ccne1, Crip1, Xaf1, Fbln7, Rab27b, Rasa4, Irag1, Garre1, Man2b2, Gprc5b, Scrn1, Hivep2, Gnpda1, Wee1,
Apbb2, Fat4, Rspo3, Sphk1, Agfg2, Pltp, Ehd3, Xdh, Vav2, Hexa, Msrb3, Il27ra, Abi3bp, Akap13, C2cd2, Eps8, Gpr146, Mmp14, Plce1, Arfgap1, Tlr7, Chrd, Tmem87b, Gsn, Mthfr,
Il10ra, Stx2, Kcne4, Foxp2, Vamp5, Laptm5, Pakap, Adamts2, Fam78b, Havcr2, Fmo3, Rbms3, Tnfrsf1a, Ebf1, Plac9, Gsdmd, Papss2, Rab7b, Enpp1, Gdf7, Abcg2, Stk39, Sytl5, Col6a2, Smarcc2,
Gpx7, Hipk1, Igdcc4, Myom1, Isca1, Rspo2, Ackr4, Plk3, Rrbp1, Pdia5, Ssbp2, Snx8, C1rl, Dnm1, Gulp1, Jcad, Prkg1, Sorbs3, Gsdme, Lrp6, Fam111a, Acap3, Cul7, Specc1, Septin8,
Cxcl16, Adamts4, Akt3, Mertk, Gns, Anapc1, Lrrc27, Mmp27, Arnt, Cdkn1c, Tbc1d9b, Aff3, Pi15, Il6, Dkk2, Epb41l2, Lrrk2, Adk, Emilin1, Reep3, Adarb1, Lrrn4cl, Magi3, Zcchc24, Fabp3,
Parp3, Nynrin, Mtss1, Parp14, Myo1f, Cdk14, Plcl1, Sod3, Larp6, Gdf6, Syk, Sync, P4ha3, Fbn1, Adgrl2, Bmpr1a, Palld, Secisbp2l, Atl3, Tspan4, Ccdc68, Niban1, Scap, Tfpi2, Ptgs1,
Tgfbi, Calcrl, Phactr1, Agtpbp1, Cers1, Nek6, Smoc2, Cpz, Zeb1, Irak3, Abcd1, Mmp19, Dpp7, Tnfaip2, Matn2, Arap3, Fez1, Tmem106a, Ubr1, Mmp17, Slit3, Dpep1, Tsc1, Arhgef10l, Slit2,
Adamtsl1, Slc66a3, Sparcl1, CYP2F1, Lrfn4, Mst1r, Tmem156, Mvd, Ier2, Cdc42ep4, Izumo4, Cavin2, Msr1, Baiap2, Acaca, Gucy1b1, Ttc19, Mxra8, Marcks, Osbpl1a, Lgals9, S1pr3, Olfml3, Man2b1, Gfpt2,
Adamts6, Luzp1, Disp1, Thbd, Ube2l6, Plcg1, Cdk16, Map2, Fads1, Psmb8, Fam131a, Fmr1, Utrn, P2rx4, Adcy4, Pja2, Tent5b, Hs6st2, Mtnr1b, Kcnab1, Itpkb, Taok1, Nuak1, Celf4, Hook3,
Klhl13, Dcbld2, Abcc5, Kcnn4, Fmod, Daam2, Nat10, Hykk, Pcdhga4, Tjp1, Abca9, Mafb, A4galt, Efhc1, Pid1, Gypc, Dtx3l, Ephb2, Spon2, Map7d3, Angpt4, Crybg3, Ecm2, Rnasel, Mmd,
B3galnt1, Reck, Peds1, Prrx1, Lox, Nedd4, Dock10, Dnajc1, Cdon, Dse, Plxna4, Klf9, Scn1b, Ppef1, Cd63, Pcdhgb1, Arhgdib, Lama2, Pdgfrl, Htr2a, Adam23, Tgfb1i1, Col4a2, Rab40b, Kalrn,
Galnt10, Il6st, Pabpc4l, Pcyt1a, Gpr88, Zfp655, Rasl11a, Acap2, Ndst2, Nlgn1, Poglut3, Kcnt2, Pip4k2a, Pgrmc2, Mon2, Lhx6, Palmd, Il1rapl1, Egr2, Cdrt4, Arhgef18, Insig1, Colec12, Nab2, Bst2,
Nr2f1, Serpinf1, Uvrag, Cebpa, Smurf1, Htr1b, Zfta, Cyp7b1, Inppl1, Ubr5, Cntn6, Lrrc7, Rbms1, Limch1, Ms4a7, Srpx, Vsig4, Serping1, Klf4, Npdc1, Arf4, Plpp3, Ccn4, Cd53, Adam19,
Gamt, Rcor3, Btg2, Inpp5d, Gpr65, Cltc, Cers6, Mras, C1qtnf12, Sfrp1, Tspan2, Rftn1, Tbc1d20, Esm1, Mamdc2, Cd84, Dtx4, Camkk2, Lrrc75a, Adam10, Igsf10, Slmap, Pycr1, Atp6v0d2, Lamc1,
Flt1, Lrch2, Dip2b, Col14a1, Ism1, Mpdz, Dock9, Flot1, Col12a1, Uba7, Rtl1, Elmo2, Slc43a1, Grem2, Map4k4, Adcy1, Stk38, Thbs2, Mmp2, IFI27L2, Colgalt1, Emp1, Stmp1, Tle4, Ptch2,
Fbln1, Nnmt, Plin4, Sertad4, Fer, Stxbp5, Stab1, Loxl3, Tpp1, Nexn, Samd5, Fam124a, Pcolce, Sec16b, Fcrl2, Itga8, Crispld2, Mfap4, Slc39a14, Shc1, Ggt5, Spsb2, Maml2, Gucy1a2, Asb10,
Mapk8ip1, Ldlr, Slc2a6, Ror2, Ror1, Col11a1, Septin9, Apoe, Fgf2, Myo7a, Pcdh18, Pi4ka, P3h3, Nhs, Bgn, Cdh11, Fli1, Steap3, Fzd2, Smim1, Wdfy2, Sult1a1, Junb, MMP23B, Arb2a, Sh3gl1,
B4galt5, Ptpra, Htra4, Myo5a, Synj2, Eno2, Gnptab, Pde1a, Pmp22, Tenm3, Clec3b, Cyp1b1, Foxp1, Hhat, Ptgir, Nxpe4, Hmcn1, Dact1, Ecrg4, Twist1, Phyhd1, Gng2, Nkain3, Slc22a17, Ctsb,
Trnp1, Cd109, Igf2bp2, Cd5l, Slc8b1, Adcyap1r1, Slc45a3, Hdac6, Arap1, Rgs1, Col6a3, Mettl25, Osmr, Aebp1, Rab15, Postn, Vps13d, Tom1, Klhl6, Slc7a2, Ly86, Washc5, Ptpro, Strn, Ecscr,
Col1a2, Ece1, Pde4d, Mgat3, Cdh18, Nup160, ZNF25, Des, Camk1, Zbtb46, Ctdspl, Myo1b, Fbn2, Dact3, Islr, Rbp1, Plagl1, Ccn3, Atp10a, Gpr155, Gpr173, Sgpp1, Paqr4, Mindy2, Gng12,
Hdlbp, Ang, Rnf144a, Fam13c, B4galt1, Marveld1, Igfbp6, Rgl1, Sntg1, Pcdhgc5, Cemip, Socs5, Thy1, Cpxm2, Myo1d, Isg15, Clec11a, Slc11a1, Pikfyve, Adgre1, Ckap4, Slc44a1, Lgalsl, Apba1, Mef2c,
Pals2, Epb41l3, Tmem150a, Rgs10, Slc18a1, Cldn15, Fgf14, Fkbp9, Rtn4r, Loxl1, Adora2b, Parp12, Arhgef25, Svep1, Slc38a2, Sirpa, Il6ra, Pbx3, Klc1, Mrc2, Nectin2, Adra1d, Sting1, Aff4, Snai2,
Sqle, Pcyt2, Actg2, Sh3bp1, Nucb1, Rpp25, Dlg1, S1pr2, Pdgfrb, Luc7l2, Ppic, Hk3, Col6a1, Snta1, Ctso, Grb14, Sgce, Maoa, Slc12a8, Tbc1d2b, Ogn, Sec14l1, Jph2, Ttc39b, Unc5c,
Golga2, Jade1, Crtap, Scarb2, Tbx18, Six1, Rtp4, Cdc42ep5, Neo1, Ppp1r12b, Ikzf1, B3galt1, Epha3, Actr2, Slc30a1, Rasa1, Slc38a10, Morc4, Mrc1, Cped1, Folh1, Meis1, Rtn4rl2, Nbas, Prss23,
Ap1s2, Camk2g, Idua, Rbfox2, Prune2, Galnt18, Tacc1, Acvrl1, Pdgfra, Klhl29, Ctdsp2, Itgbl1, Ralgds, Eva1b, Vcl, Gas6, Ak5, Map3k12, Armcx4, Scpep1, Kdr, Cers4, Col8a1, Ksr1, Hecw2,
Thra, Snx9, Tln2, Vstm4, Tll1, Lpar1, Peg10, Ptprq, Aig1, H6pd, Il17ra, Fdft1, Por, Mitf, Fbxo32, Fkbp5, Dhcr7, Cyth3, Slc16a4, Slc40a1, Arsa, Brip1, Pdzrn3, Itga9, Septin5,
Olr1, Sntb2, Carmil3, Hdgfl3, Antxr1, Nktr, Cpxm1, Tnfsf8, Calhm2, Slc8a1, Synpo2, Esr1, Wnt6, Tyro3, Appl2, Slc35e1, Npr1, Irf9, Rgcc, Foxg1, Phlpp1, Id4, Rnf19b, Pik3cd, Macf1,
Vegfb, Chst12, Tmem140, Ly9, Fam120a, Ap3d1, Abca1, Dvl2, Resf1, Specc1l, Lrp4, Fnip2, Lzts2, Ephb3, C1qc, Gpnmb, Sec31a, Raph1, Cybb, Dmpk, Xpr1, Avpr1a, Setbp1, Ankrd28, Nrp2,
Rab30, Eml1, Clcn7, Chst1, Mgll, Kank2, ZNF791, Epas1, Fzd1, Gucy1a1, Il1rl2, Grn, Itih2, Tcea3, Pcdh10, Slc38a7, Epn2, Matn4, Aacs, Fgfr2, Dtnbp1, Shc2, Nkain4, Snx33, Il4ra,
Syndig1, Ndrg4, Fdxr, Cd80, Pkib, Ctss, Cd248, Rcn3, Ereg, Mycbp2, Egfr, Chpf, Ptgis, Ahnak2, 6430548M08Rik, Dock11, Uap1l1, Fos, Adamts10, Fam110b, Sncg, Pcdhgc3, Ubn1, Mvk, Adam9,
Cacna2d1, Abi2, Sh3glb1, Sema3d, En1, Gjd3, Map3k8, Mettl24, Oxct1, Sox5, Fosb, Lyst, Col8a2, Adamts5, Ltbp1, Elmo1, Hcls1, Mprip, Plcl2, Cyth4, Slc26a2, Tpcn2, Lrch1, Itsn1, Cygb,
Gpr39, Ch25h, Cldn11, Slc36a4, Igf2bp3, Ifrd1, C1qtnf6, Tnfrsf11b, Cpa6, Ramp1, Selenop, Nr4a1, Ptpn9, Ust, Fabp4, P2rx5, Angpt2, Plscr4, Csgalnact1, Ahnak, Sgsh, Arl5a, Adamts12, Asic3, Pcdh11x,
Fes, Sun2, Mylk, C3ar1, Ankrd40, Mrgprf, Copz2, Cand2, Ncoa3, Sh3pxd2a, Lima1, Gaa, Slc2a10, Kank1, Fkbp10, Ccnd3, Aoc3, Sema3a, Tapbp, Meis2, Hoxa2, Cmtm3, Nfatc4, Mfap2, Mpp1,
Cyp46a1, C1qtnf2, Ace, Lgi2, Slc5a7, Hgf, Nkd1, Zfp36, Dyrk2, Robo1, Dennd4a, Cast, Gla, Arfgef2, Flrt2, Esyt1, Myadm, Map3k3, Pgr, Foxc2, Col15a1, Parp8, Nid1, Zeb2, Galnt17,
Med16, C1qa, F2r, Hspa12a, Dclk1, Stat1, Idi1, Asap1, Pla2g15, Rbms2, Hspa12b, Pear1, Entpd2, Vcan, Dnm2, Vax2, Rigi, Rock1, Slc44a2, Osbpl5, Lpgat1, Pip4p1, Sec24d, Pofut1, Rxra,
Chst15, Ebf4, Fzd7, St6galnac4, Epyc, Pls3, Hif1a, Ednrb, Chst11, Nbl1, Fam20c, Ip6k1, Dhrs3, Fam110c, Scn7a, Rnf150, Cfh, Rin2, Zfp521, Vcam1, Itga4, Hmgcs1, Slc25a51, Zbtb7c, Brinp3,
Lum, Pon3, Rhbdl3, Itga11, Tlr4, Ank2, Ube2r2, Ptafr, Sulf2, Spry2, Ptprc, Efs, Myo1c, Focad, Pcdhb14, Npc1, Frzb, Cap2, Nod1, Pim1, Adam22, Man1c1, Ankrd12, Pcdh9, Pde2a,
Cdr2l, Cfp, Sipa1l2, Sptbn1, Zdhhc2, Gria4, Camk2d, Fbln5, Hpgd, Pik3r3, Stim1, Cspg4, Ldb3, Rnf213, Gda, Mdfic, Slc43a3, Nek9, Tanc1, Cmya5, Garnl3, Gbx2, Zfp36l2, Mgp, Fap,
Ltc4s, Itgb5, Ppfia1, Rftn2, Arsi, Igf2r, Lss, Gask1b, Hhipl1, Anxa1, Slc4a2, Pdlim2, Cdc25b, Igfbp3, Rhoq, Fmo1, Fbln2, Ccdc3, Clip2, Celf2, Apol6, Plekho2, Ccdc152, Adissp, Prkar2a,
Socs3, Tmem119, Man2a2, Pnpla7, Rflnb, Zbtb16, Twist2, Rai14, Slc6a8, Cd302, Itprid2, Gabra3, Grk5, Dnajc25, Pros1, Dram1, Il1r1, Sh3bgrl, Pkdcc, Tnni3k, Pik3r5, Fat3, S100a4, Fry, C1qb,
Id3, Lrrc58, Syne1, Sparc, Gpr176, Fbxo17, Ankrd34a, C1qtnf5, Nid2, Pcdhb15, Ctsk, Loxl4, Spag9, Olfml2b, Adamtsl5, Atp2a2, Pcdh7, Rrm1, C1qtnf1, Trpm7, Pparg, Pla2r1, Eif4e3, Zranb3, Acot11,
Mmp11, Arhgef10, Aspn, Angptl1, Znhit6, Rassf2, Slc16a9, Man2a1, Ptn, St3gal5, Parva, Tbkbp1, E2f1, Atad2, Gab2, Cpt1a, Pik3r1, Tbx15, Mroh1, Pknox2, Tmtc1, Esyt2, Sulf1, Fmo2, Cdhr1,
E2f6, Amdhd2, Ppp1r3d, Eef2k, Gpc4, Prickle2, Lrrc4c, Col4a1, Fbxl7, Rgs16, Pappa, Zfp346, Cd276, Cerk, Plekhf1, Hic1, Emcn, Mbd1, Pgm5, Arhgap30, Plek, Rnase4, Atp8b2, Dcn, Nup93,
Foxn2, Col5a2, Hip1, Myo10, Timp2, C1ql3, Tamalin, Inka1, Tvp23a, Zbtb33, Fgf7, Wipi1, Arhgef6, pc, Pygo1, Bmper, Tyrobp

Study: GSE150669
